CDK5 knockdown 96h HT29
Homo sapiens, Enrichr library L1000 Kinase and GPCR Perturbations

Set type: genes differentially expressed after knockdown, knockout, mutation or overexpression of the named gene
Resource: https://clue.io/

Up-regulated or higher (300):
SNW1, ZMYM5, SLC2A4, PDX1, GCNT4, EIF2S2, KLHL36, OPRM1, ARHGEF12, OAS2, FGF22, CORO7, CYLC2, TRAF2, ICOS, MTA1, APOBEC3F, PPARD, NISCH, DNPH1, DIS3, OTUD7B, GIGYF2, GABRG3, COX10,
NAGLU, KCNA4, BTN2A2, IFIT2, HES2, PPP5C, CFL1, DOCK6, ADRA1A, ING4, GUCY2C, CLCN7, H4C8, LARGE1, MGAT5, PRKG2, SYN3, TBC1D22A, ESRRA, NKRF, AARS1, TRAFD1, PDE6H, KPTN, SCAND2P,
SLC25A4, OR3A2, LMO7, PPFIBP2, SPIDR, ADAM5, OR7C1, RPS19, C13ORF41, MKRN3, FUT5, MSH3, C3orf18, PCDH11X, MRPS18C, OR7E24, OR52A1, SP100, STK25, HSD17B14, TESPA1, KDM4A, DHX58, HLA-DOA, MAGEB3,
B9D2, SLCO5A1, FAM124B, LOC100287590, NDUFAF5, PLCH1, ACBD4, ASXL1, PSG7, ECH1, TP53TG5, SIGLEC8, HS3ST3B1, LOC100130741, GBX1, SETDB1, LOC145678, GNB5, PDHX, ID2B, MGAT3, FMO6P, NCOR1, HMGXB3, DLGAP2,
ASB4, LUZP4, CIRSR, PLOD3, DKFZP434C153, MNX1, AP4E1, TBX10, CYSLTR2, SLC25A30, NEUROD6, VPS41, ASMT, RFX3, HDAC6, SMG7, DVL2, GPR135, ARL4D, ATP8B3, PAX9, SPATA31C2, LAMB4, SSX5, PHF8,
RRAS, DRD3, CYLC1, PGK2, MPC2, CBFA2T2, MEF2D, YBX2, GLP1R, SGCD, BMS1, ZSWIM8, MAGEA8, TTC22, VPS11, IL21R, RAPGEF1, DYRK1B, MTNR1A, CASS4, FEM1B, THAP3, KCNJ13, PHGDH, LMAN2,
MPL, TMSB4Y, ZFPL1, BCL3, SQSTM1, MED18, LOC51145, MBL1P, KCNA2, ZFY, DNAJC4, BAIAP2L2, DMC1, DCAF8, TRIM48, PAX3, DNAJB12, ITPK1, DPY19L1P1, ELOA2, SLC12A4, NSUN7, ADAM18, TNFRSF9, RFPL3S,
LINC03124, B3GALT1, SLC18A1, MMP14, KIF25-AS1, NDRG3, GLP2R, GRIK5, FXR2, RNF5, BMP1, RNF32, CACNA2D1, SYMPK, FARP2, TBX4, ZKSCAN1, F10, VPS13B, ONECUT2, BORCS6, DEDD, UTY, PIN1P1, LOC100130331,
KCNH6, RDH8, CCL2, RNLS, IMPG2, ETV7, RECQL5, PHF7, PDC, SYF2, MAPK8IP3, THPO, WRAP73, SPTBN4, TDRD3, HTR7, RAB11FIP3, SESN1, ZSCAN12, UNC93B1, KIAA1654, MARK4, AKIRIN2-AS1, SLC26A1, SETD2,
SNCG, ABCD1, SNTG2, WDR59, SPACA1, CCR8, ZNF3, H2AC15, SEMA4G, PIWIL1, STAT2, ADAM20, ERAP1, SPAG8, OSBPL7, UBXN1, DPYSL4, SAA3P, ITGB1, PSG1, AGFG2, FGF23, F2RL2, MMP27, GPR45,
CMKLR1, FZR1, SLCO2B1, KCNK15, SAMD9, RBMXL2, PSORS1C1, NR4A3, MC1R, MYL10, CLUL1, ZNF277, STAMBPL1, ADCY10, LMTK2, PRICKLE3, SCARB1, LTBP4, CTLA4, LMX1B, FBXO38, RAP1GAP, USH2A, HUWE1, ABCB9,
NOP14-AS1, TACR1, OR10H1, SPSB3, CYP2B6, SLC49A3, GPATCH8, DNM1, SLC18A3, HR, IL23A, DLGAP4, IFIH1, METTL25B, L3MBTL1, LPAL2, BTN2A3P, DNTTIP2, NRG2, RELB, EYA3, RBM26, HCN4, CEP41, ZNF280A

Down-regulated or lower (300):
AAK1 ABCE1 ABCF2 ABHD18 ABHD6 ACAT2 ADAM19 AGRP ALMS1 AMELY ANAPC13 APC2 ARMC7 ARR3 ASAP1-IT1 ASB6 ATXN7L1 BIRC5 BLMH BOP1 BRCA1 BRS3 BTG4 C19orf73 C8ORF60
CA5B CAB39 CCDC177 CDC25B CDC37L1 CDH7 CDKN2A-AS1 CELA2A CEP295 CEP43 CFAP74 CHAF1A CLN8 CNBP CNDP2 CNKSR2 CPNE6 CSRP1 CTRL DAO DCAF4 DDX10 DDX18 DEF8 DENND1A
DGCR5 DISC1 DNAJC16 DSCC1 DYM EEF1A1 EEF1E1 EMILIN2 ERCC8 ETV3 EXOG EXOSC2 FAM106A FAM114A2 FAM86B1 FAM86C1P FANCA FARS2 FDPS FHL2 FKBP14 FOXE3 G3BP1 GABRA2 GAD2
GAN GAPDH GART GAS8-AS1 GEMIN6 GGTLC2 GINS3 GJA9 GOLT1B GPATCH4 GPC1 GPN2 GPR50 GRIN2C GRM3 H2AC4 H4C2 HEMK2 HIRIP3 HMGB3P1 HNRNPA3 HOXB8 HR44 HS2ST1 HSPA8
IFNA10 IFRD2 IFT25 IL5RA INTS15 ITGAE KANK1 KCNAB3 KCNC1 KEAP1 KLHL12 KLHL35 KPNA1 KRT35 KRT36 KRT37 KRT76 KRT8 KXD1 LCMT2 LDAH LHX5 LILRA5 LINS1 LMNB2
LOC100131825 LOC100134713 LOC100287483 LOC647070 LPGAT1 LRRN2 MALT1 MAP6D1 MBD2 MCFD2 MEPE MINDY2 MLLT10 MLN MON2 MRPL20 MRPL3 MSH6 MT4 MTAP MYCNOS NAA40 NAV3 NCAPG2 NCBP1
NCLN NECAB2 NELL1 NEUROD2 NOVA2 NPFF NPHS1 NPY2R NR2F6 NSDHL NUDT9 NUP214 OPN1SW OPRK1 PAIP2B PCDHB1 PCDHGA8 PCMT1 PDCD2 PDE7B PDYN PEX13 PHAF1 PIWIL2 PNLIP
PRKAR2A PRR34 PRRG2 PSIP1 PSMB1 PSMD2 PTH1R PTK2B PUS7L PVT1 QTRT2 RABIF RAD51 RAI1 RBFA RECQL4 REV1 RFC1 RGS7 RGSL1 RIF1 ROS1 RPA1 RPA4 RPAP2
RPL21 RPL23A RPL24 RPL27 RPL32 RPL35A RPL41 RPL7A RPLP1 RPN1 RPS10 RPS12 RPS13 RPS15 RPS15A RPS18 RPS24 RPS2P45 RPS3 RPS3A RPS4X RRP8 RUVBL1 S100A4 S1PR2
SAG SARDH SBSPON SCIN SDHB SEC14L3 SH2D3C SHMT1 SHPK SLC12A3 SLC34A1 SLC35F2 SLC66A3 SMNDC1 SMPD1 SNRNP27 SNTB2 SPAG11A SPRED2 SRSF2 SSX7 STEAP1B STK38 STRN3 SURF1
SURF2 SUV39H2 TACR3 TAS2R16 TBL1Y TFDP1 THNSL1 THUMPD2 TIMELESS TMA7 TMCO1 TMEM177 TOMM70 TOPBP1 TPSG1 TPT1 TRA2A TRAIP TRIM66 TRNAU1AP TRPC3 TRPC7 TRPM3 TSSK2 TTC4
TUBA1B TUBA1C TUBD1 TUSC2 TYRO3 UBC UBE2D2 UBE2K UBE3C UCHL5 UGDH UMPS URB2 USP1 USP22 VPS28 VWA7 WASHC4 WDR4 XYLB ZC3H7B ZCCHC4 ZNF221 ZNF557 ZNF771
